Gene list: Amsacrine_A-172
Species: Homo sapiens
Database: Harmonizome dataset Tahoe Therapeutics Tahoe 100M Perturbation Atlas
Description: Amsacrine perturbation in A-172 cell line (Tahoe Therapeutics)
Set type: drug perturbation
Association: gene-drug perturbation associations by differential expression of gene following drug perturbation
Measurement: gene expression by RNA-seq

Increased expression (100):
IGFBP3 AKAP12 TRIO SERPINE1 COL5A1 CDH13 AHNAK HSP90AB1 ABCA1 MDM2 FTH1 PLAT CALR KCNQ5 P4HB SPTBN1 ADAMTS6 EEF2 CANX FN1 PLEC SLC39A11 RUNX1 HSP90B1 MACF1
ANKRD11 PDIA3 MYH9 GOLGA4 CRIM1 COPA SEPTIN9 EGFR CCND1 LOX BHLHE40 COL8A1 PRKAG2 MSI2 LAMC1 AHNAK2 HSPA5 PALM2AKAP2 ASH1L UAP1 SIPA1L3 TNIP1 MAP1B PLXNA2 COL5A2
IGFN1 CD109 XPC AKT3 GDF15 P4HA1 TPM3 SLFN5 IL7R ABI3BP EIF4G1 HDAC9 CEP170 DSPP DIP2C DST PDIA6 BCL2L1 VEGFC SUPT6H RND3 FMN2 FLNA S100A6 KRT18
MSANTD3 PPP1R15A MSN AFF4 HYOU1 HELZ RAB1A FXR1 NCOR2 DGKG NSD1 SPDL1 PLEKHA2 ADAM9 APP TPM1 RABGEF1 UBXN4 RPS6KA2 GADD45A ZFP36L1 DENND1A TPM4 ZMIZ1 DCLK2

Decreased expression (100):
TMSB10 MT2A GAPDH DCBLD2 CALM1 CD44 MARCKS VIM COL1A2 TPT1 FBN1 PTMA VCL MT1X IFIH1 NDRG1 HLA-B STC1 GPC6 SCD MYADM PSD3 SPARC IRF2BP2 ARL4C
S100A4 PRELID2 DPYSL3 NHS RHOBTB3 CALM2 IFITM1 RBM25 ACTG1 ARL6IP1 SMC4 POLR2A MYL12B CENPF RPL32 RPL35A ID1 COL3A1 DLG1 VDAC1 CD81 CSTB SERPINE2 FBXL7 ARHGAP5
IFITM3 TMEM158 TXNIP SDC4 CAVIN1 EGR1 IFI6 TOP2A MPZL1 NUCKS1 SH3BP2 PRSS23 ACTN4 RPL23 NPR2 GNAI2 TUBB RPL9 MRC2 ATP1B3 TMOD1 ASPM EIF1 HNRNPH1 MYL12A
TUBA1B PLAUR SH3BP5 TMEM263 RASA2 LGALS1 PPP2R3A DEK B2M TBC1D8 UMAD1 FTL XPO7 SBF2 GNGT1 HSP90AA1 SERF2 PSMA7 PNRC1 ARPC1B FUS CCNI ATP5F1E MIDN SMIM3
